Gene list: LJP008 A549 24H-GSK-1059615-3.33
Species: Homo sapiens
Database: Enrichr library LINCS L1000 Chem Pert
Set type: genes differentially expressed after treatment with a drug or compound
Resource: https://clue.io/

Up-regulated or higher (19):
GRN SNCA HDAC6 CD59 DUSP6 TP53 GAA CST1 ABCC3 CD55 CLU AGTR1 CCNG2 LDOC1 COL4A1 PDGFD IKZF1 GALC ALDH5A1

Down-regulated or lower (20):
AK1, ASNS, AURKA, BAG2, CDC25A, CKAP4, COL1A2, COL3A1, CTSZ, CXCL8, ELN, FKBP14, GCLM, GRWD1, HSPA14, MFAP4, PHGDH, SLC7A11, STEAP1, UCHL1
